# LJP005 MDAMB231 3H-AS-601245-3.33

Organism: Homo sapiens
Source: Enrichr library LINCS L1000 Chem Pert
Set type: genes differentially expressed after treatment with a drug or compound
Resource: https://clue.io/

Up-regulated or higher (41):
RGCC TERT CPE NUPR1 HLA-DQA1 RNF128 SELENOP SEPTIN2 MT1M FKBP1A PLAGL1 SERPINF1 PLIN2 SNX10 KLHL23 RASGRP1 IER3 PROM1 ITM2C PTPN11 HAMP BDH2 FKBP1B HOXA5 TIMP3
FARP1 SDC2 TSPAN13 APOE CDK2AP1 SV2A ITM2A DCN RBP1 LPL CHPT1 CARMIL1 H1-0 TPSAB1 RPS6KA2 IGHM

Down-regulated or lower (87):
ADM, ADO, ADRB2, AGR2, AURKA, AZGP1, BASP1, BHLHE40, BMP4, BTG1, CBR3, CCNF, CDCA4, CDK5R1, CDKN1B, CEACAM5, CHST2, CNOT4, CX3CR1, DDIT4, DKK1, DNAJB1, DNMBP, DST, DUSP4,
DUSP5, DUSP6, DUSP7, EGR2, FOSL1, GATA3, GSPT2, HIC2, HMGA2, IER5, IGF2BP3, INSIG1, IRS2, ITGB4, JADE2, JMJD6, JUNB, KLF11, KLF2, KLF4, KRT14, KRT5, KYNU, MAFB, MARCKS,
MCL1, MID1IP1, MUC5B, MYBL1, MYC, NAT1, NKX3-1, NPY, NRIP1, NUP62, PDLIM5, PER2, PIP, PRPF4, PTGER4, RHOB, RIN2, RPP38, S100A12, SCGB2A2, SCYL3, SERPINB2, SLC16A3, SLC25A13, STEAP1,
SUV39H1, TCN1, TFAP2A, TFAP2C, TGIF1, TIPARP, TRIM29, TSKU, WEE1, XBP1, ZEB2, ZFP36L2
